Mitoxantrone (dihydrochloride)_SW1417
Homo sapiens, Harmonizome dataset Tahoe Therapeutics Tahoe 100M Perturbation Atlas

Mitoxantrone (dihydrochloride) perturbation in SW1417 cell line (Tahoe Therapeutics)

Set type: drug perturbation
Association: gene-drug perturbation associations by differential expression of gene following drug perturbation
Measurement: gene expression by RNA-seq

Increased expression (100):
- DCBLD2 (discoidin, CUB and LCCL domain containing 2)
- NEBL (nebulette)
- EPS8 (EGFR pathway substrate 8, signaling adaptor)
- VMP1 (vacuole membrane protein 1)
- HIVEP2 (HIVEP zinc finger 2)
- ARHGEF12 (Rho guanine nucleotide exchange factor 12)
- NFAT5 (nuclear factor of activated T cells 5)
- PPP1R15A (protein phosphatase 1 regulatory subunit 15A)
- HSP90AA1 (heat shock protein 90 alpha family class A member 1)
- TNFRSF21 (TNF receptor superfamily member 21)
- SMAD3 (SMAD family member 3)
- DSPP (dentin sialophosphoprotein)
- MAN1A1 (mannosidase alpha class 1A member 1)
- VCL (vinculin)
- AKAP13 (A-kinase anchoring protein 13)
- YAP1 (Yes1 associated transcriptional regulator)
- SAMD4A (sterile alpha motif domain containing 4A)
- UBR5 (ubiquitin protein ligase E3 component n-recognin 5)
- NEDD4L (NEDD4 like E3 ubiquitin protein ligase)
- MYO1E (myosin IE)
- SNX9 (sorting nexin 9)
- HSP90AB1 (heat shock protein 90 alpha family class B member 1)
- SLC12A2 (solute carrier family 12 member 2)
- HSPA8 (heat shock protein family A (Hsp70) member 8)
- UBE2H (ubiquitin conjugating enzyme E2 H)
- FAT1 (FAT atypical cadherin 1)
- HUWE1 (HECT, UBA and WWE domain containing E3 ubiquitin protein ligase 1)
- MED13L (mediator complex subunit 13L)
- ARHGAP42 (Rho GTPase activating protein 42)
- DIAPH1 (diaphanous related formin 1)
- IFRD1 (interferon related developmental regulator 1)
- TOP1 (DNA topoisomerase I)
- SON (SON DNA and RNA binding protein)
- DSCAM (DS cell adhesion molecule)
- SPTBN1 (spectrin beta, non-erythrocytic 1)
- CALM2 (calmodulin 2)
- TSC22D2 (TSC22 domain family member 2)
- PUM2 (pumilio RNA binding family member 2)
- NCEH1 (neutral cholesterol ester hydrolase 1)
- NPM1 (nucleophosmin 1)
- DST (dystonin)
- GSK3B (glycogen synthase kinase 3 beta)
- SDC4 (syndecan 4)
- ETV6 (ETS variant transcription factor 6)
- TRIM2 (tripartite motif containing 2)
- MKLN1 (muskelin 1)
- CDC42BPA (CDC42 binding protein kinase alpha)
- MATR3 (matrin 3)
- CKAP5 (cytoskeleton associated protein 5)
- TGFBR2 (transforming growth factor beta receptor 2)
- APLP2 (amyloid beta precursor like protein 2)
- KDM6A (lysine demethylase 6A)
- KRT20 (keratin 20)
- RALGAPA2 (Ral GTPase activating protein catalytic subunit alpha 2)
- MALT1 (MALT1 paracaspase)
- PCLO (piccolo presynaptic cytomatrix protein)
- RBM39 (RNA binding motif protein 39)
- GLS2 (glutaminase 2)
- MACF1 (microtubule actin crosslinking factor 1)
- KAT6A (lysine acetyltransferase 6A)
- DNAJC5 (DnaJ heat shock protein family (Hsp40) member C5)
- FAM3C (FAM3 metabolism regulating signaling molecule C)
- SYNE2 (spectrin repeat containing nuclear envelope protein 2)
- CSNK1A1 (casein kinase 1 alpha 1)
- ADAM19 (ADAM metallopeptidase domain 19)
- NEK7 (NIMA related kinase 7)
- ROCK2 (Rho associated coiled-coil containing protein kinase 2)
- TRA2A (transformer 2 alpha homolog)
- ABTB2 (ankyrin repeat and BTB domain containing 2)
- NHSL1 (NHS like 1)
- EHF (ETS homologous factor)
- HMGN2 (high mobility group nucleosomal binding domain 2)
- OSBPL10 (oxysterol binding protein like 10)
- AFDN (afadin, adherens junction formation factor)
- WWC1 (WW and C2 domain containing 1)
- NCKAP1 (NCK associated protein 1)
- TRIP12 (thyroid hormone receptor interactor 12)
- USP9X (ubiquitin specific peptidase 9 X-linked)
- EEF1A1 (eukaryotic translation elongation factor 1 alpha 1)
- DOCK4 (dedicator of cytokinesis 4)
- EGFR (epidermal growth factor receptor)
- VPS13B (vacuolar protein sorting 13 homolog B)
- PDLIM5 (PDZ and LIM domain 5)
- MYH9 (myosin heavy chain 9)
- STT3B (STT3 oligosaccharyltransferase complex catalytic subunit B)
- NCOA1 (nuclear receptor coactivator 1)
- ASAP1 (ArfGAP with SH3 domain, ankyrin repeat and PH domain 1)
- ITPRID2 (ITPR interacting domain containing 2)
- EXOC6B (exocyst complex component 6B)
- NAMPT (nicotinamide phosphoribosyltransferase)
- ZFC3H1 (zinc finger C3H1-type containing)
- FNDC3A (fibronectin type III domain containing 3A)
- PTPRK (protein tyrosine phosphatase receptor type K)
- BRD2 (bromodomain containing 2)
- DYRK1A (dual specificity tyrosine phosphorylation regulated kinase 1A)
- RND3 (Rho family GTPase 3)
- PAPOLA (poly(A) polymerase alpha)
- OXR1 (oxidation resistance 1)
- ARL6IP1 (ARL6 interacting reticulophagy regulator 1)
- PPP6R3 (protein phosphatase 6 regulatory subunit 3)

Decreased expression (100):
MAML2, PTMA, TMSB10, FTL, AGAP1, PTPRN2, NDRG1, RPS6, RPL35A, GAPDH, EGR1, FTH1, RPS21, SDK1, SNTB1, TPT1, KRT8, AHNAK, ZMYND8, KRT18, GMDS, LDHA, LOC112694756, ITGB4, RPLP1,
TIMP2, IMMP2L, GNAS, RPS13, CTNNA2, HM13, RPL23, ACTN4, NFIA, RPS19, RPLP2, PPDPF, TPM4, KRT19, PKM, CCND1, FRMD5, S100A6, CTSD, IFITM1, P4HA1, GARS1, GTF2IRD1, SERPINE2, RPL31,
SOX4, SLC2A1, RPS25, ANO1, RPS11, JUP, SEMA3B, IER3, HLA-A, DLG1, EEPD1, GBE1, SRRM3, CLIP2, CBX3, RPS24, NUDT4, CADPS, RPS14, PGK1, VOPP1, XYLT1, MAP4, UNC13A, TMEM47,
EIF2S2, TMEM123, ATP1A4, GNB1, GPRC5A, RPL28, ARL4C, DNM2, RPL34, RPS5, RPL37A, HELZ2, P4HB, RPL32, LGALS3, C6orf132, TMCC1, IFITM3, HMGA1, LLGL2, ONECUT3, ESRP1, SLCO4A1, SBF2, ZBTB20
